CPC006 HT29 6H-cot-10b-44.4
Homo sapiens, Enrichr library LINCS L1000 Chem Pert

Set type: genes differentially expressed after treatment with a drug or compound
Resource: https://clue.io/

Up-regulated or higher (58):
- DRD2 (dopamine receptor D2)
- HHEX (hematopoietically expressed homeobox)
- PGRMC1 (progesterone receptor membrane component 1)
- SH3BP5 (SH3 domain binding protein 5)
- C5 (complement C5)
- C2CD5 (C2 calcium dependent domain containing 5)
- ADCY2 (adenylate cyclase 2)
- OGT (O-linked N-acetylglucosamine (GlcNAc) transferase)
- TCERG1 (transcription elongation regulator 1)
- CDH3 (cadherin 3)
- HPRT1 (hypoxanthine phosphoribosyltransferase 1)
- ALDH3A2 (aldehyde dehydrogenase 3 family member A2)
- SYK (spleen associated tyrosine kinase)
- MNAT1 (MNAT1 component of CDK activating kinase)
- ANP32A (acidic nuclear phosphoprotein 32 family member A)
- PDE4A (phosphodiesterase 4A)
- CDC45 (cell division cycle 45)
- EBF2 (EBF transcription factor 2)
- APOE (apolipoprotein E)
- HNF4G (hepatocyte nuclear factor 4 gamma)
- CDHR1 (cadherin related family member 1)
- CCL25 (C-C motif chemokine ligand 25)
- CCND2 (cyclin D2)
- DCAF10 (DDB1 and CUL4 associated factor 10)
- FBXL12 (F-box and leucine rich repeat protein 12)
- AGO2 (argonaute RISC catalytic component 2)
- ASRGL1 (asparaginase and isoaspartyl peptidase 1)
- NOTCH1 (notch receptor 1)
- GUCY1B1 (guanylate cyclase 1 soluble subunit beta 1)
- EPOR (erythropoietin receptor)
- UBE2C (ubiquitin conjugating enzyme E2 C)
- AFF1 (ALF transcription elongation factor 1)
- ANXA11 (annexin A11)
- DOCK6 (dedicator of cytokinesis 6)
- KCND3 (potassium voltage-gated channel subfamily D member 3)
- CEP76 (centrosomal protein 76)
- HNRNPA3 (heterogeneous nuclear ribonucleoprotein A3)
- GTF2H2B (general transcription factor IIH subunit 2B (pseudogene))
- DCAF11 (DDB1 and CUL4 associated factor 11)
- VAV3 (vav guanine nucleotide exchange factor 3)
- GREM2 (gremlin 2, DAN family BMP antagonist)
- DECR2 (2,4-dienoyl-CoA reductase 2)
- ADH5 (alcohol dehydrogenase 5 (class III), chi polypeptide)
- ERLIN1 (ER lipid raft associated 1)
- JPT2 (Jupiter microtubule associated homolog 2)
- DYNC2LI1 (dynein cytoplasmic 2 light intermediate chain 1)
- LGALS4 (galectin 4)
- PTPRC (protein tyrosine phosphatase receptor type C)
- KIAA0753 (KIAA0753)
- ADSL (adenylosuccinate lyase)
- B9D2 (B9 domain containing 2)
- CYP2W1 (cytochrome P450 family 2 subfamily W member 1)
- UBQLN2 (ubiquilin 2)
- TRIM13 (tripartite motif containing 13)
- PAX4 (paired box 4)
- JUN (Jun proto-oncogene, AP-1 transcription factor subunit)
- NFATC3 (nuclear factor of activated T cells 3)
- CPD (carboxypeptidase D)

Down-regulated or lower (99):
ACAA2, ACOT7, ACTB, ACTR5, ADAM11, ADAM17, ADAMTS2, ADCK2, ADM, AKAP13, ALDH9A1, ALDOA, ANKRD36BP2, ANXA11, APPBP2, ARHGAP25, ARHGAP33, ARHGDIB, ASGR1, ASIC2, ATP2B3, ATP6V1D, ATXN1, AURKA, BCAR3,
BHLHE40, CA4, CAPN9, CBX8, CCDC33, CCDC40, CCL5, CCL8, CHD7, CHIC2, CHL1, CLEC1B, CNDP2, COL11A1, COMMD8, COPB2, COPS8, COPZ1, CRYZ, CTSE, CYB561, DCAF8, DCP1A, DCPS, DDR2,
DDX3X, DDX47, DENR, DPF2, DRAM1, EIF5A, ESR1, EXOG, FBXW4P1, FUBP1, GFPT1, GMDS, GRM1, H2BC8, HBB, HDAC6, HEBP1, HLF, HLTF, HSPH1, ICAM3, IQGAP1, ITGBL1, ITPK1, ITPR1,
MAPKAPK2, MELK, MYDGF, NRAS, NUS1P3, OXCT1, PPIL2, PPP1R7, PSMA7, PSMD10, RASA1, RBM6, RECK, RPN1, SKIC2, SMNDC1, SPAG7, STAT5B, TAPBPL, TCF7L2, TEX264, TP53BP1, TUBB6, ZNF232
